SA-1456734
Homo sapiens, Enrichr library LINCS L1000 Chem Pert Consensus Sigs

Set type: genes differentially expressed after treatment with a drug or compound
Resource: https://maayanlab.cloud/sigcom-lincs/#/Download

Up-regulated or higher (241):
DALRD3 DAZAP2 TPD52 PAK1 CHST1 CNN3 DEFB1 CYP4B1 SULT1A1 MRTFB CAV1 ADAMDEC1 DHRS2 F8 NR5A2 IGSF3 PCK1 JADE2 ACP5 TSPAN7 PSMD10 MAGEA4 PRKAR2B TRAM1 MCL1
CITED2 DSG2 BSG SH3BP5 CD99 CKB PFN2 SEC14L1 UBE3C NLK ATP1A1 CTTN PIGG RAB13 PKM PPFIA1 KAT2B RANBP9 PDS5A MEP1A PLAT CLDN10 BACE2 RPL10 RAB38
TMPRSS2 ESRP1 NMD3 LY75 PKD2 SELENBP1 PLK1 PRDX6 PIR SLC3A1 TSPAN13 DHRS11 ST6GALNAC5 EIF4G1 GDE1 STAT3 PSMB3 TMEM230 FBXO9 SLC25A24 IL1R1 CLNS1A SI DENND1A CDK14
FASN ZNF217 CD59 SATB2 SLC26A3 MAGEA12 GAB2 RAB25 CXCL14 ICAM3 LIMA1 ZNF395 CD53 ISYNA1 CHN1 MRPL15 TDO2 REEP5 ZYX PLEKHF2 FOXG1 CNOT8 OSBPL1A RIPOR2 HMG20B
TBL1XR1 CLIC2 SLC26A2 GRB7 MAGEA10 CDCA3 MCUR1 CDC42SE1 C1QBP FGF13 FEZ1 TOM1L1 GUCY1B1 FXYD3 TNNT1 NFATC2IP ST6GAL1 SYBU SELL CLCA4 LPL ZNF207 DHRS9 ARHGAP32 KRAS
TRIB2 RAB5C ZCCHC2 KLRB1 ALG8 CAMK2N1 TFAP2C ESPL1 CXCL10 NRIP1 SCP2 PAXBP1 APEX1 CAPRIN1 CFAP20 FADD RAB11FIP1 GPNMB CALR ETHE1 CRABP2 PDE3B RRS1 NCK2 ADH1B
UGT2B17 WASL VAMP7 WEE1 FAM13A TPM4 AKAP9 PANK3 ANO1 AGRN DCUN1D4 TOX3 SMYD2 CIB1 BST2 CCR7 SLC39A6 SHROOM2 XPO7 TNC RASGRP1 ITPRID2 CSRP2 MAGEA1 MAGEA6
ZG16 CPT1A WNT5A MGST3 CA2 TPBG MMD PLAC8 LAGE3 MEX3D MT1E GLRX5 ADH1C PDE2A GMNN UQCRC2 COL4A5 MREG HILPDA B4GALT5 HUWE1 GHR GRAMD2B SST SRSF1
CRISP3 CDC20 KIAA0040 RPA3 SPON1 EFHD1 KRT18 S100A14 MDFIC MS4A12 JPT1 EGF TKTL1 AKR1C3 CLC RBBP4 ATF3 DNMT1 UQCRC1 CHPT1 MAGEA3 RNF167 TSEN2 DCK SLC75A1
FKBP1A OGT SERPINA5 IL6ST GYPC ANPEP MAGEB2 PAEP CXCL13 DCAF6 KLF9 TPGS2 HDGFL3 CTSC MME PRDX2

Down-regulated or lower (246):
ABAT ABLIM1 ACAN ADGRG2 AEBP1 AGT AHSG ALCAM ALDH1A1 ALDH2 ANK2 ANXA5 AOC1 APOD ASNS ASRGL1 ATP1B3 ATP6V0E2 AUTS2 AZGP1 BASP1 BGN BMP7 CADM1 CAPN6
CCL5 CCN2 CEACAM5 CEMIP CHAC1 CHGB CHRNA3 CLCN4 CLDN1 CLIC4 COL16A1 COL1A2 COL3A1 COL5A2 COL6A3 COL9A2 COL9A3 COLGALT2 COMP COX7A1 CRISPLD2 CRTAC1 CRYAB CSGALNACT1 CSNK1E
CSRP1 CXCL5 CYP1B1 DACH1 DCN DDAH1 DDIT3 DDIT4 DEGS1 DHCR24 DIXDC1 DKK1 DKK3 DLK1 DNAJB1 DNAJB2 DPYSL2 DPYSL3 DUOX2 EBNA1BP2 EIF5B ENAH ENPP1 EPHA2 ESF1
FAM171A1 FBXO2 FERMT2 FLG FRZB FUT8 FZD10 G0S2 GALNT11 GGT1 GGTLC1 GLB1L2 GOLGA8H GPC3 GPX2 GRIA2 GTPBP8 HBEGF HGD HMGCS1 HOMER1 HSD17B12 HSPA1A HSPA5 HSPA6
ID1 IGFBP4 IGHMBP2 IGSF1 IL11RA INHBA INSR ISLR ITGB7 ITGBL1 ITM2A KCNJ16 KLHL21 KRT15 KRT31 KRT5 L1CAM LAMP5 LCN2 LDB3 LGALS3 LGR5 LIPG LRRC15 LRRN3
LSM5 LSS LXN MAGED1 MAP7 MAP9 MBNL2 MBP MFNG MMP7 MOAP1 MORC4 MSMO1 MTHFD2 MUC5AC MXRA7 MXRA8 NACAD NANS NBL1 NCAM1 NEFH NEFM NFATC3 NID2
NKG7 NTRK2 NUPR1 OGFRL1 P3H2 PAN2 PCDH9 PCP4 PDE10A PEBP1 PEG3 PELI1 PENK PKP1 PLA2G15 PLAAT3 PLD3 PLS3 PON3 PPP1R13B PRPF4 PSAT1 PTGDS PTN PTP4A2
PTPRN2 RBM34 RBP1 RDH11 RELN RGS16 RGS2 ROBO1 RPS4Y1 RRAGC RRBP1 S100A6 SCGB1D2 SCGB2A1 SCGB2A2 SEC62 SERPINB5 SERPINB7 SERPINF1 SFRP4 SHMT2 SLC16A4 SLC2A3 SLC7A1 SLC7A5
SOBP SORBS2 SOX11 SOX9 SPCS3 SPOCK1 SQLE SSB STC2 STMN4 SYNE1 SYT1 TAGLN TAGLN3 TBL1X TCN1 TENM3 TESC TF TFF1 TFPI2 TG THBS2 THBS4 TIMP3
TM4SF1 TM9SF3 TMCC1 TMEM45A TPO TPPP3 TPSAB1 TPSB2 TRIM29 TRIM8 TSPAN8 TSPYL5 TUBB2B TXNIP UCHL1 WBP4 XPOT ZBTB20 ZFPM2 ZNF423 ZSCAN18
